GPR110 knockdown 96h HCC515
Homo sapiens, Enrichr library L1000 Kinase and GPCR Perturbations

Set type: genes differentially expressed after knockdown, knockout, mutation or overexpression of the named gene
Resource: https://clue.io/

Up-regulated or higher (300):
ABCC9, ACTL7A, ACTR5, ADARB2, ADGB, ADGRL1, ADIPOR2, ADRA1B, AHSA1, AKAP11, AKT2, ALPL, ANGEL1, ANXA2, AP4E1, AP5Z1, APC, APOOL, ASIC3, ATP6V0E1, ATXN7L1, AURKC, AVPR1B, BCL3, BRCA2,
BRD4, BRD8, BTRC, BUD31, CAB39, CACTIN, CAPZB, CCDC144A, CCL17, CDH18, CDKL3, CEP152, CEP57, CFAP46, CGREF1, CHAF1A, CHRNA10, CLOCK, CLUH, CMKLR1, CNGB3, COBL, COL4A3, COX5B, CPLANE2,
CREBZF, CSPP1, CTAGE1, CTC1, CUTC, CYP3A43, DAPK3, DAXX, DCUN1D2, DGKE, DHX15, DHX34, DKFZP547G183, DLGAP1, DMP1, DNAJC1, DOCK6, DPF3, DPP6, DSTYK, DUSP14, DUSP22, DZIP3, ELP6, EPAS1,
EPB41L4A, EPB41L5, ERCC4, ERCC5, ETAA1, EXOC2, EYA1, FAM193A, FAM76A, FAS, FBXL18, FBXL8, FBXO4, FBXO40, FLAD1, FRMD8, GAGE1, GAPDH, GAS2L1, GBF1, GFI1, GLO1, GMPPB, GPR21, GSE1,
GTF3C4, GUCA1B, H1-10, H4C13, H4C7, HDAC6, HEMK1, HLA-DOA, HMBOX1, HMG20A, HNRNPUL2, HS6ST1, HSPB1, HTR5A, HUWE1, ID2, IDI2-AS1, IGBP1, IGKV1D-8, IKZF1, IMMT, INTS1, IQCE, IRF3, ISG20,
KAT2A, KDM4B, KIAA0232, KIAA0408, KIF15, KIF26B, KLF3-AS1, KLF6, KRT19P2, KRT8P12, LDHAL6B, LIG4, LINC00328, LIPE, LIPG, LMO4, LOC100134713, LOC100287483, LOC145678, LOC202181, LPL, LRPAP1, LTF, LYRM2, MAL,
MAP2K4, MAPT, MAU2, MCM3AP-AS1, MEAK7, MED18, MFAP3L, MINDY2, MIOS, MLL4, MLLT3, MRPS11, MRTFA, MRTO4, MSH4, MT4, MTMR8, MTNR1A, MUC1, MUM1, MYEF2, MYH15, MYH6, MYH7B, MYO1D,
NDUFAF5, NEBL, NEU2, NOP14-AS1, NOP16, NPAP1, NPHS2, NPY6RP, NR2F6, NXF3, OCA2, OFD1, OGFOD2, OLAH, OR11A1, OR52A1, OR7E24, P2RX2, PCBP1, PCDHGC3, PCTP, PDE3B, PHEX, PIM2, PKD2L2,
PLA2G2D, PMPCB, PNRC1, POLR1F, POLR2J4, POT1, POU3F4, PPP2CA, PRDM16, PREPL, PRKD3, PRPS1L1, PSORS1C1, PTPN21, PVRIG, QTRT1, RAB35, RALGDS, RAP1GAP2, RAP2B, RAPGEFL1, RFC1, RHBG, RIPOR2, RND1,
RNH1, RPAP1, RPL5, RPL6, RPL8, RPS14, RPSA, RXFP3, SAMD9, SAXO6, SCRN3, SENP5, SGSM2, SGSM3, SIRT6, SLC16A5, SLC22A8, SLC39A9, SLC45A2, SLC48A1, SNRNP70, SPARCL1, SPART, SPATA6, SPOUT1,
SRC, SSTR1, STAG1, STAT1, SZT2, TAP2, TARBP2, TBL3, TBX2, TBX4, TFCP2L1, THOC5, TIGD6, TIMM17A, TLX2, TMA7, TMEM184B, TMEM259, TNNI3, TPTE, TRADD, TRAT1, TRMO, TRPC5, TSEN2,
TTLL3, TUBBP5, TUBGCP5, TUSC2, UBE2I, UGGT1, UQCRC1, USP2, USP22, VAV3, VIPR2, WDR55, YWHAZ, ZBED8, ZC3H7A, ZKSCAN5, ZNF142, ZNF33B, ZNF37BP, ZNF471, ZNF500, ZNF549, ZNF675, ZNF780B, ZYX

Down-regulated or lower (300):
ACE, ADAMTSL2, ADAP2, ADCY1, ADGRF1, ALK, ANAPC10, ANXA13, AP1S2, APOC4, ARL4D, ATP7B, B3GALT2, B3GNT1, B3GNT4, B4GALT2, B9D1, BCL2, BEAN1, BEGAIN, BIRC5, BNIP1, BRCC3, BRS3, C10orf88,
C9ORF38, CACNA1A, CACNA1E, CACNA1I, CARD10, CCDC25, CCDC40, CCDC69, CCDC87, CCKAR, CCL27, CD160, CD44, CDKL5, CEACAM3, CENPB, CEP104, CES1P1, CETN1, CFAP410, CHRNE, CLEC1B, CLEC2D, CNMD, COL1A1,
COL3A1, COLQ, CPN2, CREM, CRTC1, CRYBB2P1, CRYGA, CRYGC, CSPG5, CTPS2, CYP2C19, CYP2D6, CYP7B1, DCLRE1B, DEF8, DENND1C, DERL2, DIAPH1, DKFZP434A062, DKKL1, DLGAP2, DLX4, DNAAF2, DNAJC22, DUSP9,
DUX1, DYNC2H1, EEF1AKMT2, ELAVL3, ETV7, EVPL, EXOC6B, EYA2, FAM182A, FANCE, FBXO21, FCGRT, FCN3, FOXN1, FUT5, GCGR, GCNT2, GDF15, GHRH, GJB4, GPATCH4, GPR25, GPR3, GPR75, GRIK5,
GSN-AS1, GSTCD, HADH, HERC2, HIF1AN, HLA-A, HLA-C, HOXA3, HOXB8, HSD17B12, HTN3, HTR3B, ICMT, IER3, IGFBP2, IL2, IL3, IL36A, INO80D, IQCC, IRF2, ITGA2, JPH2, KCNAB3, KCND1,
KCNG2, KCNH6, KCNJ14, KCNK7, KCNQ1DN, KDM4C, KDM6B, KIDINS220, KLHL20, KLRC4, KRTAP5-9, KSR1, LBR, LGALS13, LHX5, LIM2, LIMK1, LINC00837, LINC03124, LMX1B, LOC100129648, LOC100130741, LOC100507164, LOC440792, LOC80054,
LONRF3, LRRC20, LRRC3, LRRC8E, LSG1, LTA4H, LTK, MACF1, MAGED1, MAP3K20, MAP7D1, MAPK4, MATN4, MGC4859, MICALL1, MMP27, MORC1, MORN1, MPP3, MRNIP, MYBPC3, MYOG, NCBP3, NEMP1, NEO1,
NHLH1, NOL6, NT5M, NUP160, NUP54, OGN, OR2J2, OR3A3, OR6A2, OSBP, OXT, PACC1, PADI1, PARG, PBX2, PCDHB3, PDCD5, PDE6B, PDX1, PEX10, PGAP4, PHB2, PHF20L1, PHF3, PIK3C3,
PLCB2, PLEKHB1, PLLP, PNMA2, POLB, POLR2B, POU1F1, POU2F2, PPARA, PPCS, PPP4R3B, PRELID3A, PRKRA, PRSS1, PRUNE1, PSMA1, PSMD2, PTGDR, QPCTL, RAB4A, RAB5IF, RADX, RDH8, ROBO4, RPL27,
RPS29, RRH, RSPH6A, S100G, SAA3P, SALL2, SCG2, SCNN1D, SDK2, SERGEF, SERPINB10, SERPINI2, SFRP4, SIGLEC5, SIK3, SIRT4, SIX5, SLC19A4P, SLC25A14, SLC26A1, SLC35F5, SLC38A12, SLC6A7, SLC9A3, SLC9A6,
SLC9A7, SMC5, SMPD1, SNIP1, SNTB2, SNTG2, SPI1, STAMBPL1, STK11, SYNGR3, SYT5, TAF5, TAGLN3, TBC1D30, TBCD, TCEAL1, TFAM, TIMM10, TIMM10B, TM2D3, TNFSF11, TOX, TPGS2, TRIM48, TRMU,
TRPA1, TRPC7, TRPM2, TRPM6, TSKS, TSPY1, TSSC4, TTC38, TUBB1, UNC5C, URI1, USP18, VGF, VIM, WDR77, ZBTB25, ZBTB43, ZFP37, ZHX3, ZMIZ2, ZNF322P1, ZNF358, ZNF391, ZNF771, ZP2
